# RELCH

Organism: Homo sapiens
Source: Harmonizome dataset CM4AI KOLF21J CRISPRi Gene Perturbation Atlas
Set type: gene perturbation
Association: gene-gene perturbation associations by differential expression of gene A following perturbation of gene B
Measurement: gene expression by RNA-seq

RAB11 binding and LisH domain, coiled-coil and HEAT repeat containing (NCBI Entrez Gene Database, 57614)

Increased expression (249):
TMEM176B, OTUD6A, GCKR, TRPV3, GNAT3, PRODH, ZSCAN26, SHISA7, SLC28A2, CLEC5A, OCSTAMP, TNFSF10, PDE7B, NXPH3, AKR1C2, CRB1, TM4SF1, CASP4, AFM, OR10A6, GJB3, FOXR1, MTTP, CX3CR1, MYO1G,
ZFX, ANKRD30A, ICAM5, NLRP3, NLRP6, ZNF648, IL17C, ANPEP, IL37, HEPACAM, KRTAP13-4, TWIST1, GALR2, ETV7, LDHC, PODNL1, SPACA3, INTS1, FAM9B, SGCG, FGF9, SNAI2, PF4V1, CELF3, H3C13,
SLC2A5, ABCC11, IFIT1B, ADRB3, TMEM40, ARMCX5-GPRASP2, CSAG2, DYNAP, DLK1, SOAT2, FIMP1, ELOVL3, MYMK, LY6L, VXN, SQOR, PLG, UNC93A, SAPCD1, YIPF7, PNLIPRP1, CXCL13, PRG4, LGSN, ATP13A5,
OR2A7, CPNE6, HHEX, RAET1G, WEE2, TSSK4, HMGCLL1, CD5, COXFA4L2, MTNR1B, PRB2, ATP2B3, MYOT, PDE1B, CACNA1S, CLDN9, C4orf17, CCDC17, PCDHB11, ARL5C, SVEP1, ZNF503, ZPLD1, CDHR5, BTNL9,
S100A14, EBLN1, MORN5, DMRT3, DMRT1, CERS3, LY9, RGS11, PLA2G2C, RNF112, OTOP1, CNTF, MR1, CTSW, TPPP3, CTXN2, LRRIQ3, HMGCS2, CLEC4D, GCOM1, CTAGE9, BAHCC1, ESYT2, LMOD2, CXCR2,
CLRN2, THBD, KCNN4, FBXO40, HLA-DOB, C11orf91, PRTN3, ATP10B, AKR1B15, SUN3, MAEL, VMO1, POU3F2, ROM1, GH2, GOLGA8N, RHAG, CHAD, GALNT15, ANKRD2, NFAM1, GALNTL5, ITGAL, CCDC166, BHLHA15,
ERICH6B, LYPD5, CDH22, CCNI2, DEFB135, MEIS1, OTP, LRRC36, DCAF12L2, CYP3A43, ECM1, ACSM5, FCN3, MB, SLC17A6, CLEC18B, GSTA4, ERBB4, SPDYE17, INSYN2B, C17orf100, TRAF1, H1-10, EAF1, OR56A4,
ABCA1, LRRC4B, CTDSP1, HHAT, TMEM132B, CD200R1L, RBM5, ETNK2, ZNF354C, CDYL, EIF1B, PPP1R1A, ATP11A, NR6A1, COL7A1, SPRY4, MYO19, FRMD4A, GAL3ST1, MRPL41, CIBAR1, LSM2, RBAK, LYPLA1, ZNF205,
SHFL, GIP, C11orf96, IZUMO1, GPR27, DEXI, CCNJL, KIFC3, KLHL24, ZNF747, ATF3, ABCG4, PYGO1, ADI1, MMP21, FBXO15, NPPC, CPXM1, FAM86B1, NOS2, UNC13C, UAP1L1, DUSP15, CHMP4C, CCDC93,
SENP5, ZNF500, RFC5, PPOX, TES, MACROH2A1, AHDC1, DSEL, RHOT2, SNCA, TSLIG3A, FAT3, SPN, PPP4R4, BTBD18, PPP1R16A, KEAP1, URI1, PLA2G4C, PBX1, CAND2, CBLC, SH3BGRL3, ACO1

Decreased expression (158):
SHC4, SFTPD, LCN10, DNASE1, FAM229A, MUSTN1, B3GNT8, DIO1, OVCH1, REM2, EVPL, CHTF8, WNK4, GNGT2, ANGPTL7, GABRG1, WASHC3, GPR20, CSGALNACT1, LAMA4, OR1F1, GDA, SPATA20, FGF23, CDH6,
LIPH, BTN1A1, CD160, OR2B6, C4orf50, TRPC3, MYBPC1, OR2AG2, MEI1, FNDC7, CFAP65, ZFP92, PLET1, MAP3K4-AS1, PCDH20, PPP1R14C, FRS3, ACP7, EIF4E1B, CFAP73, AZIN2, GCK, ANKRD37, CD7, PLPPR4,
RELCH, DPP6, SOX5, HHLA1, E4F1, STAC, SETMAR, LEMD3, SRD5A3, SEMA4D, NDC80, TMEM255B, CTSA, PIGN, KDM4D, CCDC80, ZNF282, PIGL, CA10, ZNF91, CNIH2, MATN1, DCDC2, RNF41, NRIP1,
RTN4RL2, CCDC137, ZSCAN20, SERTAD4, ZNF233, RFX8, PLAT, SMAD4, RIPOR1, TAOK1, ARHGAP27, PLEKHH2, PCBD1, HBQ1, NREP, RNF180, GPC6, TTC39C, POLQ, TCF7L1, SPRYD3, HTR1E, TRIB3, AAR2, TBL1XR1,
PLA2G4B, LRSAM1, SLC28A1, NEURL1, WDR54, ARSA, RP1L1, UBE2B, SLC15A1, NINL, NUP188, NAA80, ZMYM6, MRM2, LRRC2, PSMB9, PLCL2, TPRA1, POLB, PRSS3, PPP1R14A, LOC107985101, SPMIP4, GMPR2, SKP2,
DEDD, GPR176, IKZF5, HTR3A, NOX4, BCL11B, NCAM2, GLCE, CBR1, CAB39, TUBG1, USP1, GCN1, PARVB, ANK3, ZBTB32, AP1G2, COLEC11, ENGASE, LURAP1, GSS, TRNP1, ENTR1, MINDY1, LPCAT1,
PHF10, ATP1B2, STOX1, LSAMP, GABPB1, CALN1, ATAT1, GALNT17
